Organism: Homo sapiens
Source: Harmonizome dataset LINCS L1000 CMAP CRISPR Knockout Consensus Signatures
Set type: gene perturbation
Association: gene-gene associations by differential expression of gene A following perturbation of gene B
Measurement: gene expression by L1000 assay

Increased expression (250):
S100A8, LTF, LCN2, S100A9, CRYAB, CXCL8, HSPA1A, CHAC1, C3, NRCAM, MYBPC1, SLN, SLPI, MMP7, CX3CR1, TTN, TM4SF1, IL32, KLK10, FABP7, S100P, CHI3L1, ACTA1, ADM, CKM,
HSPB1, TNNC1, ECM1, AKAP12, GABRP, PERP, ASS1, MYL1, FNDC3B, PGGHG, NAMPT, PXDN, AK1, ACTC1, PLBD1, ALOX5AP, GPRC5A, CYBA, IFITM1, CEBPB, SLC38A1, GJA1, IL1RN, S100A12, ABLIM1,
ANXA1, AKR1B10, PDZK1IP1, KRT23, JUNB, CDKN1A, MYL2, STC2, KRT14, NIBAN1, CXCL5, IFITM3, MVP, FHL1, HACD1, VLDLR, GPX3, TNNC2, S100A11, KLHL41, YBX3, ZNF91, MYL11, PIM1, GPX2,
IFITM2, SLC2A5, AZGP1, G0S2, EPS8L2, FN1, BMP2, G6PD, PNMA2, DSP, MB, RTN2, TNNT1, PI3, SERPINB1, PLK2, P3H2, SYNM, SLC7A5, SMPX, FABP5, CD14, POLDIP2, TSPO, IGFBP6,
IGLL1, BIN1, ACTN2, CFB, MYBPC2, TGFB1, KLK11, DES, SERPINB2, ITGAM, CLTB, KRT7, TPD52L1, SERPINB8, PITX3, CLIC3, CSRP3, AKR1C2, ABCC1, MBOAT7, THBS4, BMP4, KRT18, TACSTD2, SPRR3,
RNASET2, ALAS1, SPP1, S100A7, HMOX1, RHOBTB3, TIMP4, SIRPA, FPR1, BCL3, STK38, KRT15, KRT16, TPM4, TNNI1, HSPB8, BSG, RELB, POLR2D, ETFB, NDRG4, LYPD3, TUBA4A, SAT1, HERC6,
ANGPTL4, FXYD5, ITGB2, KRT19, HSPB7, PLXND1, TRIM16, MYOF, SERPINA3, EEF1A2, TNNI2, MMP1, TRAF3IP2, UCHL1, PYCARD, TNIP1, LXN, MYH2, AKR1B1, LGALS3BP, CTSD, TENT5A, SOX9, MAP7, TPM3,
CXCL1, EHD2, INPP4B, PTN, SLC2A3, RFTN1, SERPINB5, OPHN1, GCNT3, INHBA, GRN, DEPP1, MX1, IFIT3, ACADVL, UBE2L6, SQSTM1, COG7, PAM, LIPG, ZFAND5, SLC7A11, HSPA2, TNNT3, MBL2,
CRCT1, PDE8B, MINK1, CRISP3, CORO1A, HLA-C, TNFRSF1A, IER5, TCN1, PLOD3, TRIP6, APOBEC2, ATP1A2, NQO1, RRAGD, PRKACA, APOD, AGT, ATP2A1, EPS8L1, VSIG4, ETHE1, CASQ2, ELF3, FPGS,
PLIN1, CIDEC, CRABP2, OXTR, DYNC1LI2, CAMP, NEBL, GFAP, SNX7, KRT17, GTF3C1, POR, ZFP36, NECTIN2, NID2, JMJD6, PPP1R15A, INAVA, MYC, TCIRG1, ENG, PTGS2, ACTN1, PFKFB3, PADI2

Decreased expression (250):
SPRED2, LSM5, CCL19, BPHL, RPA3, HOXC6, TMT1A, TMSB15A, CD40, PPP2R3C, ARNT2, RAB38, ENPP2, PLEKHF2, RPS6KA2, CCNE2, DEGS1, CR2, HERPUD1, C7, ADIRF, CHN1, EAPP, ECI2, SUCLG2,
CYP2B6, SOCS5, ALDOB, NAT1, DCXR, ATF1, ZBTB18, TOX3, CDC42EP3, ARHGAP29, STK17A, TBL1XR1, FABP1, FGFR3, SLC3A1, THYN1, UGT2B15, TNFSF13B, TMX1, LANCL1, CTSH, PLA1A, OSBPL8, HAL, DMBT1,
UGT2B17, SPC25, SLC30A1, POLE2, SLC37A4, PPP3CA, FBXO5, OLFM1, GCH1, PDGFC, SLC35A3, COMMD8, FANCI, TMEM14B, PBLD, SSBP2, DDHD2, NETO2, TMED7, PBK, CPS1, CCL21, HSD17B4, C1D, FGF13,
ACOT7, SLC25A5, AKR7A2, SEC23A, EFCAB11, RAD51AP1, SKIC8, HADHA, PRDX3, TNC, HAT1, GSTA1, NSL1, TMEM106B, WASHC4, LIPT1, AZF1, CCNF, ERI2, SLC38A4, GEMIN2, CRYZ, MYO1D, TBPL1, ADH1C,
PAN2, PEX2, TYRP1, TDP1, RNF138, COMMD10, ZCCHC10, TXLNA, DMAC2L, IL13RA1, THAP12, CXCL9, VRK1, CRIP1, CPVL, PRDX2, TOM1L1, RAPGEF5, SHLD2, OIP5, KIF18A, CPOX, FBXO28, SNRPG, ASF1A,
FASTKD3, COXFA4, REV1, ZNF267, GSTO1, EAF2, NDN, SHCBP1, ITGB3BP, C4BPA, PHF20, RPS5, NUP43, MBIP, COBLL1, YTHDF3, PCGF2, BRCA1, PARPBP, INPP5A, SFTPA2, GET1, ITGAE, RPS6KA5, NCAPD3,
ACAT1, CD302, DNASE1L3, ANO1, FECH, ARL4A, KIF14, RBM3, PPA2, SAR1B, DCPH1, ZNHIT3, SPARC, UBR7, RPS4Y1, KLHL23, COX7B, P2RY14, FBXO11, COL4A3, APOC3, CPB2, PRPS2, ANKRD49, SRP9,
FOXA1, CD1E, DNAAF2, PSMA2, TIPIN, PLPBP, ATXN1, BTG3, TIMP3, CEP57, CDCA4, CHSY1, HELLS, PRIM1, SKP1, CYFIP2, POLA2, ESD, SULT1E1, KAT2B, JCHAIN, ALDH6A1, NEMP1, SGMS1, GLUD1,
ANKS1B, MTARC2, RAMP1, ADH5, HSD17B6, HOXB6, EIF1AY, TEX30, MTMR4, FKBP14, ERLIN2, NPAT, CYP2E1, KIF23, RALGAPA1, GTF2H2B, CHN2, TAF1A, UGT2B4, MED28, CDKN3, TFF3, IFT52, RDH11, NDUFB1,
ADH1B, NPL, SI, CDC25C, SNX13, ADRA2A, MOCS2, TBL1X, AFM, RNGTT, ADI1, PDE2A, MAF, RAMP3, NCAPG, EXO1, FMO3, GTF2H5, ST13, CETN3, CLDND1, ANXA5, NDUFB6, E2F8, CMAHP

Gene list: ATXN7L2
ataxin 7-like 2.  (NCBI Entrez Gene Database, 127002)
Link: https://ncbi.nlm.nih.gov/gene/127002
